Organism: Homo sapiens
Source: Enrichr library HDSigDB Human 2021
Set type: gene signatures collected for Huntington's disease research
Resource: https://www.hdinhd.org/

Genes (56):
STXBP1, CPLX2, AP2B1, CALM2, HIP1, STX1A, CAMK1, PIP5K1C, DNAJC6, RIMBP2, DNM1, SH3GL2, CPLX1, RAB3A, SNAP91, CHL1, SV2A, AP2A1, NSF, PPP3CA, CACNA1B, SYN1, SNCA, SYT1, HSPA8,
CLTA, PPP3CB, UNC13A, AP2S1, PICALM, PPP3CC, ACTG1, CLTC, SYN2, CLTB, AP2A2, SNAPIN, VAMP2, SLC17A7, NAPA, CADPS, CALM3, TSPOAP1, CACNA1A, ACTB, SNAP25, AP2M1, SYP, RPH3A, AMPH,
DNAJC5, SYNJ1, CALM1, RIMS1, SGTA, STON2

Gene list: Synaptic Vesicle Fusion And Recycling In Nerve Terminals In HD CHDI118
